CPC015 MCF7 6H-naproxol-10.0
Homo sapiens, Enrichr library LINCS L1000 Chem Pert

Set type: genes differentially expressed after treatment with a drug or compound
Resource: https://clue.io/

Up-regulated or higher (9):
BLM, ZNF821, B3GALT4, FN1, ERBB3, HNRNPH2, ZNF862, GLI2, NR2E3

Down-regulated or lower (7):
- BBS4 (Bardet-Biedl syndrome 4)
- CALU (calumenin)
- CEP76 (centrosomal protein 76)
- CLU (clusterin)
- NOX4 (NADPH oxidase 4)
- NR0B1 (nuclear receptor subfamily 0 group B member 1)
- SHTN1 (shootin 1)
